Gene set: PIK3CG knockdown 96h MCF7
Species: Homo sapiens
Database: Enrichr library L1000 Kinase and GPCR Perturbations
Set type: genes differentially expressed after knockdown, knockout, mutation or overexpression of the named gene
Resource: https://clue.io/

Up-regulated or higher (300):
ADAM18, OR11A1, SLC24A2, SH3BP5, ABCC9, ZNF500, MAGOH2P, MAP3K13, PDS5A, COL4A1, NDUFV2, FRAS1, TRIM48, TMC6, KIF25-AS1, RAB27A, GP6, CRHR2, KCNQ2, MC2R, SPINT3, MRPS18C, ATRX, TRPC2, NBR2,
NOX3, RFX3, CDKL3, RNPS1, EPB41L5, EPHA5, BAIAP2, GJA8, RWDD1, METTL2B, H4C7, SCAI, AGXT, C5AR2, HERC6, ADAMTS5, MIS12, PDGFB, OR3A1, SLC25A14, ATP8B2, FAM182B, FLJ11292, INHA, VAMP7,
TRMT61A, GNRH1, AP1G2, FCGR1A, BLVRA, PIGL, MRPL13, CINP, STEEP1, MYT1L, NUDT9, GRK2, NPHP1, AVPR1A, GPR27, FBXO11, LOC647070, ZNF468, KRT35, ABCD1, DPH5, GCHFR, SYT17, CCDC82, DYNC2LI1,
RDH16, RIC3, CLDN16, FAM224A, MOS, HCN4, LOC100127886, KERA, CACNA1G, RYR2, UNC45A, GRK1, PPY2P, AMBRA1, UTP14A, KRT85, RPS23, OPN1SW, SIDT1, ZNF34, TAAR5, WDR25, LY6G6E, CFAP46, DMD,
LOC100507619, PRPH2, NAGLU, PDE6H, USP34, THRB, CD5, FETUB, CHRNA4, PHF14, CEP41, OR51E2, APBB3, GPR173, SYNJ2BP, AQP5, PIWIL2, RAB11FIP3, NCKAP1, RUNX1T1, SIPA1L3, IL5RA, PPARD, JPH2, TMEM40,
OR2F2, CARD14, FGFR4, ADPRM, PARP6, SYNGR1, STX2, OR1E1, CEP290, PPEF1, CRISP1, PUS3, TEX12, VEZT, CEP135, GJA9, PXMP2, MRPL39, SAXO6, NPR2, GLI2, ADGRB2, NYX, DMAC2, YTHDC1,
WDR73, FUT9, ACAP2, IRAK4, LRRN2, KIAA1654, EDDM3B, HRH3, TSFM, NCLN, TAS2R7, PLS3, WSCD2, NDUFA6, PKDREJ, WRAP53, IL36G, FSCN2, CREBL2, FBXW4P1, ADAM7, ZNF221, FAM204A, ACOX2, CRYBB2,
TAS2R4, TNNI3, GFRA4, SMIM2, LINC01558, HIVEP3, CYP2C9, TBC1D30, PRX, KRTAP4-7, KIAA1549L, HAP1, MLXIP, PREX2, PCDH17, MRPL46, PCDH11Y, C12orf43, HAND2, PITPNM3, DUX4L8, NUMA1, PRR5L, GGTLC2, USE1,
ZFHX2, NFIL3, EDDM3A, LHX1, KRTAP1-3, COLGALT2, DAP3, STRA13, KRT12, ZNF335, THPO, SARDH, GARNL3, PTPN9, OR7A10, C2orf68, CMA1, SLC8A1, ACACB, ITGAM, UBQLN4, GLRA1, NTF3, SMCP, VENTXP1,
RPGRIP1L, PDSS2, GRM1, MYH13, FAM90A1, ANGEL2, TNKS, ADAMTS20, ABCC6, PARP8, TNF, QSER1, TECTA, MC3R, SLC7A2, RREB1, GTPBP2, DLGAP1, IMP3, NOTCH1, ITGA9, RPGR, BET1L, FOXD3, NALF2,
LCOR, AAGAB, DKFZP434C153, PACC1, CNTN5, MADD, OCM2, POLR1HASP, DOT1L, CNGB1, CATR1, GNRHR, NEUROD2, E4F1, SCN11A, PPP4R4, TUB, ZNF141, TRAF3IP2, OCLM, ADCYAP1R1, WRNIP1, ADRB3, DMC1, TRD,
EDA, KCNIP1, ANO2, IFNA1, PDE11A, MTRF1L, HES2, HEXA-AS1, PRO2964, CBFA2T3, SLC22A13, MLLT10, FARS2, EPS15L1, SSTR2, EHD4, GPR32, CILK1, HSD3B2, PAX3, CCL11, ELAVL4, NR5A1, HDAC7, RPL5

Down-regulated or lower (300):
CASP8AP2, BNIP3, CYP2C18, MED14, AGRN, VSIG10, TMEM248, PCYT1B, SELPLG, PAK1, H2BC15, DRAP1, COPB2, GPR45, RPS27, CST8, SERPINB6, SIRT1, SLC11A2, NF2, MUL1, CBX2, IVD, PATZ1, FAM86B1,
ULBP2, LMNB1, S100A13, TXLNG, POLR2I, TTLL4, PDK3, ADAP1, FOXL1, UIMC1, IRGQ, CLCN3, H2AP, SLITRK2, EVPL, ACD, DMXL1, TICAM1, DCAF7, HERC3, SLIT1, PDLIM4, RPLP1, MROH7, MXD1,
TRMT1L, CNTNAP1, UFL1, KIF23, BMP10, GRM7, ARFGAP2, NCAPH2, FASTKD4, PLSCR2, GPX4, RPL39, R3HCC1, CEP85, DOCK6, NOS3, EEF1G, ZNF79, OPRL1, GMEB1, TFDP2, KCNC4, TONSL, CACTIN, SAP30BP,
GTF3C1, APBB1, SCNN1G, UTP18, RRP1, LYSET, SURF2, PDK2, LARP4, BUD31, RBM3, EPOR, BORA, CLDN14, WDR4, PDE3A, TRPC7, AKAP5, APH1B, NADK, MED13, CCDC85B, HARS1, MAK16, MRE11,
MON2, PML, KMT5B, EXOG, FEN1, DIABLO, RPS24, TNP1, KCNQ1DN, FIS1, RECQL5, SAFB, RALB, REXO2, SLC34A1, TECPR2, SYDE1, HSD17B3, ONECUT1, DCAKD, CCDC28A, CROCC, EFCC1, CUL4B, POLDIP2,
CHD4, NOL12, PTBP3, PLXNB1, GJB3, TOR1A, CKAP5, ZWINT, ERBIN, TCF3, EIF3B, CEP250, MLEC, TRIP11, POU3F3, OPA1, KRT38, ARIH2, PHF2, NUP153, COL4A3, HDGFL3, LOC399904, ABCB7, LGMN,
TFEB, RAE1, GNB5, MAP1LC3B, TMEM43, TLX2, PREP, PDZD8, SFMBT1, EPS15, RPS13, SAR1B, DLGAP2, GOLGA7, MON1B, GATD3, SLC1A4, LPXN, EXD2, ERBB3, SIM2, STX10, ELP3, PSME1, SUV39H1,
IK, CSTF2T, TP53BP1, CATSPERG, COIL, GABRG3, MED15, PUF60, C2CD5, CORO7, PRDM16, KIF1B, PLD1, PIK3C3, RPL13, MELTF, TRPC4AP, RAP2B, FUBP3, WDR18, ITGB5, ARSD, TRRAP, DNAJC16, MYRF,
SLC4A4, RPS3, ATF2, GRAP2, STRN3, DOP1A, NDC1, PAQR6, ABI2, TMEM39A, TBX2, TAF10, LDAH, UCP3, FGR, BARD1, C3orf18, PFKL, HCFC1R1, PRDM5, MOSPD2, NLRP2, DNPH1, OGG1, FSHR,
TBC1D29P, PAK6, CDKN2A-AS1, LRRC40, FZD2, P2RX3, RNF2, NT5C, NSD1, PROSER1, LRP6, TRAM2, AGFG1, PSMB6, NUP85, CDK2, RASA3, ATAD2B, CCL22, SEMA5A, PRSS21, OR2H2, LIMK1, TMEM238L, SLCO2B1,
G3BP2, ALKBH4, SP2, CORO1C, B3GAT1, DBI, DHRS12, PCNT, MTMR8, CLCN1, PARD6B, FBXO40, LOC100507164, PLXNC1, DCLK2, CCDC9, RGS9, HMG20B, TUBD1, MBD3, NRF1, HTR1D, HLCS, FBXO7, NUDT15,
CR1, IQCE, CNP, ABI1, ANXA2P3, NDUFAF5, WNT8B, NOL9, BICD2, MALT1, KIF20B, LINC01565, MCM9, RBBP9, DVL1, NDUFA2, BMAL2, H2BC14, YIPF4, SETX, GTF3C4, SLC12A4, SSBP3, LOC254896, TRIOBP
